Organism: Mus musculus
Source: Enrichr library Gene Perturbations from GEO
Set type: genes differentially expressed after knockdown, knockout, mutation or overexpression of the named gene
Resource: http://www.ncbi.nlm.nih.gov/geo/

Up-regulated or higher (170):
1200015M12Rik 1200016E24RIK 2210419D22Rik 3930401B19Rik 5930436O19Rik Abca1 Acot2 Adamts9 Adgrg6 Adgrl2 Ahnak Akap12 Alkbh5 Ank2 Aplnr Apold1 Arrdc4 B4galt1 Basp1 Col1a1 Col1a2 Col3a1 Col4a1 Col6a3 Cpa3
Crisp2 Ctla2a D5Ertd255e Dapk1 Dcaf6 Ddx3y Dennd2b Dnm3os Dpysl2 E430024C06RIK Eef1a1 Eef1b2 Elovl5 Fabp9 Fam229b Fat1 Fbn2 Fhl1 Fhl5 Fli1 Foxp1 Fstl1 Gas1 Glul Gm10268
Gm10335 Gm12191 Grb10 Gtsf1 Gsr H19 H1f2 H2bc13 Hk2 Igf2 Itga6 Itpripl2 Jag1 Jdp2 Kdelr2 Klf10 Klf9 Kmt2d Lgals1 Lgr4 LHFP LOC100503055 LOC100503721 LOC630855 Lpp
Lrrc8a Lsm14b Mael Maf Mecom Med13l Med18 Mgp Misfa Mitf Mknk2 Mrtfb Myadm Myh9 Nek7 Nfkbia Notch2 Pan3 Parp12 Pdcd4 Pdcd5 Pdk4 Pf4 Piwil4 Ccn3
Prm1 Pros1 Prr13 Prss35 Pmp22 Rbm45 Resf1 Rnf38 Rpl10 Rpl17-ps10 Rpl21 Rpl22l1 Rpl23 Rpl27a Rpl28 Rpl31-ps12 Rpl31-ps17 Rpl35a Rpl36a Rpl37a Rpl38 Rpl9 Rplp1 Rplp2 Rps11
Rps14 Rps16-ps2 Rps23 Rps24 Rps26 Rps27a Rps27rt Rps28 Rps29 Rps7 Selenop Sesn1 Sfrp2 Slc38a1 Slc38a2 Slc39a1 Smad1 Spa17 Supt16 Sycp3 Syt4 Tacc1 Tcf20 Tcim Tcl1b3
Tgfbr3 Thbs1 Tmem181b-ps Tmsb4x Tomm34 Tpt1 Tsc22d2 Txnip Ubald2 Ubb-ps Ubtf Utrn Vcl Vim Vwf Wtap Ythdc1 Ywhae Zcchc24 Zscan26

Down-regulated or lower (430):
3110073H01Rik, A330033J07Rik, Abca4, Acat1, Actg1, Actr2, Actr3, Adnp, Akirin1, Akr1a1, Anp32b, Anp32e, Anxa5, Ap3s1, Apbb1, Api5, Arl1, Armcx2, Armcx3, Atp2b1, Atp5f1a, Atp5f1b, Atp5mc3, Atp5mk, Atp5pb,
Atp5pd, Atp6ap1, Atp6ap2, Atp6v0c, Atp6v0d1, Atp6v0e2, Atp6v1a, Atp6v1d, Atxn10, Bag1, BC094435, Bex1, Bex2, Bhlhb9, Bnip3l, Bzw1, C1d, Cacybp, Cadm1, Calm1, Calm2, Capza1, Capza2, Casp7, Cat,
Ccnd2, Ccnl1, Cct2, Cct5, Cct6a, Cct7, Cd164, Cd81, Cdc42, Cdh11, Cdh2, Cdhr1, Cdkn1c, Cep15, Cetn2, Cfdp1, Chgb, Chordc1, Chtop, Ciao2a, Ckb, Cks1b, Clcn3, Cmpk1, Cnbp,
Cntn1, Col8a1, Copb2, Cplx4, Csde1, Cse1l, Csnk1a1, Cstf2t, Ctbp1, Ctcf, Scp2, Ctnna1, Ctnnb1, D5Ertd798e, Dcaf13, Ddc, Ddx17, Ddx3x, Ddx5, Dek, Dhx15, Dmd, Dmxl2, Dnaja1, Dnajc12,
Dnajc7, Dnajc8, Dnajc9, Dpysl3, Ednrb, Eef1g, Efemp1, Egr1, Eid2, Eif1a, Eif2s3x, Eif3a, Eif3e, Eif3f, Eif4a2, Elmod2, Emc2, En2, Epc2, Erdr1x, Esm1, Extl2, Ezh2, F2rl1, Fabp7,
Fam120aos, Fam204a, Fem1b, Fen1, Fh1, Fkbp3, Fos, Fth1, Fubp3, Fus, G3bp2, Gch1, Gcsh, Gdi2, Glo1, Glod4, Gm13363, Gm14419, Gm16374, GM19420, GM19558, Gm19579, Gm2710, Gm2897, Gm3373,
Gm4076, Gm5526, Gm5643, Gm6788, Gm8203, Gnb3, Golga7, Gpat3, Gpbp1, Gpm6a, H2az1, H3f3a, H3f5, Hacd1, Hacd3, Hars1, Hax1, Hdac2, Hectd1, Hif1a, Hmgb3, Hmgcs1, Hmgn1, Hmgn3, Hmgn5,
Hnrnpa0, Hnrnpa2b1, Hnrnpa3, Hnrnpab, Hnrnph2, Hnrnpk, Hnrnpu, Hpf1, Hprt1, Hsd17b12, Hsp90aa1, Hsp90ab1, Hsp90b1, Hspa5, Hspa8, Hspd1, Id4, Ik, Impa1, Ipo7, Irs1, Itm2a, Jmjd1c, Kctd12, Kif5c,
Klhl9, Kpna2, Kpna3, Laptm4a, Laptm4b, Larp4, Ldha, Lgalsl, LOC100504949, LOC100505062, Lrrc40, Lrrc58, Lrrtm2, Lsm14a, Luc7l3, Macroh2a1, Mat2a, Matr3, Mdh1, Mdh2, Med19, Metap2, Mettl9, Mir100hg, Mmd,
Morf4l1, Morf4l2, Pfn2, Mpp4, Mreg, Mrfap1, Mrpl39, Msantd4, Mtpn, Mxra7, Naa50, Nae1, Nalf1, Nap1l1, Nap1l4, Nap1l5, Nbea, Nckap1, Ndfip1, Ndn, Ndufa1, Ndufa9, Ndufb5, Ndufv3, Nedd4,
Neurod1, Neurod4, Nlk, Nme1, Nme2, Npm1, Nptn, Nrep, Nrn1, Nsfl1c, Nudcd2, Nup58, Oat, Oaz1, Oaz1-ps, Odc1, Otx2, Otx2os1, P4hb, Pabpc1, Paip2, Parg, Pbrm1, Pcbp1, Pcna,
Pcnp, Pdcl, Pde6c, Pde6g, Pebp1, Pgk1, Pgrmc1, Pisd-ps1, Pja2, Plekhb1, Polr2g, Ppa1, Ppa2, Ppia, Ppib, Ppp1ca, Ppp1cb, Ppp1cc, Ppp2ca, Ppp2r1a, Ppp4r2, Prdx1, Prkar2b, Prom1, Psip1,
Psma3, Psmb4, Psmc2, Psmc6, Psmd14, Ptges3, Ptma, Purb, Qdpr, RAB1, Rab11a, Rab6a, Ran, Rap1b, Rbbp7, Rbm3, Rbmxl1, Rgs2, Rheb, Rhoq, Rnd3, Sag, Rpl13a, Rpl15, Rpl19,
Rpl3, Rpl39-ps1, Rpl4, Rpl6, Rpl7, Rplp0, Rps18, Rps18-ps6, Rps2, Rrm2, Rtn3, Rtn4, Rwdd4a, Sall1, Sar1b, Saraf, Scg2, Sec23a, Selenot, Septin7, Serbp1, Set, Sfpq, Skp1, Slc17a6,
Slc25a3, Slc25a4, Slc35e3, Slc4a10, Slc5a3, Slc6a15, Smim13, Snap25, Snap47, Snhg14, Snx17, Snx2, Acat2, Sorl1, Spcs2, Sptssa, Srp54a, Srsf1, Srsf10, Srsf3, Srsf5, Srsf6, Srsf9, Stk26, Stmn1,
Strap, Strn3, Sumo1, Sumo2, Taf9-ps, Tbc1d32, Tceal8, Tceal9, Tcp1, Tent5c, Tes3-ps, Tfdp1, Tma7, Tmem165, Tmx1, Tor1aip2, Tph1, Tpi1, Tpm4, Tra2a, Trappc2, Trappc8, Trim36, Tspan3, Tuba1a,
Tuba1b, Tubb2b, Tvp23b, Uba2, Uba3, Ube2e1, Ube2e3, Ufsp2, Upf3b, Uqcrb, Uqcrc2, Usp46, Vamp7, Vbp1, Vcp, Vdac3, Vti1b, Wdr7, Wsb1, Xist, Xpo1, Ywhab, Ywhaq, Ywhaz, Zbtb18,
Zfand6, Zfp462, Zfp931, Zic5, Zranb2

Gene set: Neurod1 Deficiency mouse GSE6030 sample 639
Study: GSE6030
